Silenced gene: YWHAH
Species: Homo sapiens
Database: CM4AI KOLF21J CRISPRi Gene Perturbation Atlas, Harmonizome

Up-regulated genes (248):
A3GALT2, ABHD1, ACOT12, ACOX2, ADGRE3, AGT, ALB, AMH, AMTN, ANGPTL8, ANKRD20A1, ANKRD6, ANO10, APBB1IP, APOA5, AQP1, AQP8, ARMC12, ARSH, ART4, ATP11C, ATP5MG, ATXN7, BAAT, BANF2,
BBS5, BBS7, BCL10, BEND2, BMERB1, BPIFB4, C17orf113, C1QTNF1, C4BPB, C4orf51, CAPN8, CASP10, CCDC170, CCL17, CCR1, CCR9, CD226, CD300LF, CD79A, CD80, CFHR2, CH25H, CHRFAM7A, CHRNA5, CHRNA6,
CHRNB4, CIMAP1D, CMTM7, CNGB3, CSTL1, CT55, CTRB1, CWC27, CYP2C18, DDX4, DEFB134, DLX4, DNAJB13, DOLPP1, DQX1, DRD4, DUOX2, DUOXA1, DUSP13B, DYNLT5, EFHB, ELAVL2, EOMES, ERCC6L2, EYA1,
FAIM2, FAM163A, FAM3D, FBXO21, FBXO47, FCHSD2, FGF9, FGR, FICD, FPR2, FPR3, FSD1L, GABRQ, GALNTL5, GCFC2, GCM2, GDF6, GJA3, GJD2, GML, GPR132, GPR150, GPR17, GPR4, GPRC5D,
HACL1, HAUS8, HECTD3, HERPUD2, HGD, HMGCLL1, HNF4A, HPGDS, IFNAR2, IFT80, IGF2BP2, IL10RA, IL1RAP, IL2RA, ILDR1, INSL6, IQCC, IRGM, ISL1, IZUMO4, JCAD, KAT6A, KCNH1, KCNK7, KIF19,
KLHDC1, KLHL33, LAMC1, LBHD1, LCN12, LHFPL7, LITAFD, LRTM2, MARCOL, MIP, MRLN, MUC1, MUC22, MUSK, MVB12B, MYH15, MYOC, MZB1, NEK3, NIPAL3, NKX6-2, NOD2, NOTCH2NLB, NR4A3, OAT,
OPLAH, OR2AJ1, OR5B2, ORM2, P2RY8, PAQR6, PARK7, PCDH8, PCDHB13, PCSK1, PDCD5, PDZD9, PKHD1L1, PLAAT5, PLIN1, PLIN4, PMVK, POSTN, POTEF, POTEJ, POU2AF1, PPP1R3C, PPP3CB, PRELP, PROB1,
PTPRC, PYROXD1, QRFPR, RASL10A, REELD1, RHCE, RIPPLY2, ROPN1L, RS1, RSPO1, RTL5, S100G, SAPCD1, SASH3, SATB2, SEC14L3, SERINC4, SERPINB3, SERTM2, SETBP1, SFRP1, SGSM1, SIRPA, SLAMF1, SLC15A5,
SLC16A11, SLC17A9, SLC22A8, SLC2A5, SLC31A2, SLC35D3, SLC38A12, SLC7A8, SLX1B, SMIM17, SMIM43, SPAM1, SPHK1, SPHK2, SPMAP2L, SPOCK2, STX11, SV2A, SYTL5, TAF7L, TATDN2, TBC1D10C, TBC1D28, TBC1D3I, TDO2,
TLX2, TMEM150B, TMEM38A, TNFSF11, TNFSF4, TPRX1, TRAPPC3L, TRIL, TRPV2, TUBB3, UBP1, VAX2, VCP, WNT8A, XK, ZAR1L, ZBTB12, ZCCHC17, ZCCHC8, ZMYND12, ZMYND15, ZNF366, ZNRF4
